# GSE218060 2 V 0 DECITABINE HUMAN

Organism: Homo sapiens
Source: Enrichr library RummaGEO DrugPerturbations 2025
Set type: genes differentially expressed after treatment with a drug or compound
Resource: https://rummageo.com/

Up-regulated or higher (65):
KIAA0319, NPY, RPS6KA2, GALNT15, TNNI1, SATB1, FRY, MAP4K5, OVCH1, TCF7L2, JAML, BMP10, CYP2U1, NPNT, FRG2, SULT1A4, SOSTDC1, IKZF2, CLIP4, CXXC5, UGT2B28, COQ10B, FBXW7, GLI3, FRZB,
ETFDH, SSBP2, CABCOCO1, AFF2, RASSF9, ST8SIA2, SCN7A, ELOVL4, SYNGAP1, PON1, PCDH10, GJB2, HESX1, ASH1L, SLCO6A1, KRT2, BIRC6, LYST, BCL11B, NECTIN4, DCN, IL26, PTPRC, USP53, DIRAS2,
MYLIP, GPC6, OR10R2, KPNA5, DNAAF4, SERPINB9, PPP1R13B, ZNF521, C12orf56, RMDN2, GLCCI1, POU3F2, CFAP97, SYNE2, TSPYL1

Down-regulated or lower (94):
- PHF24 (PHD finger protein 24)
- BCOR (BCL6 corepressor)
- JCHAIN (joining chain of multimeric IgA and IgM)
- ENPP4 (ectonucleotide pyrophosphatase/phosphodiesterase 4)
- MAP7 (microtubule associated protein 7)
- DPP4 (dipeptidyl peptidase 4)
- CX3CR1 (C-X3-C motif chemokine receptor 1)
- IRX3 (iroquois homeobox 3)
- SLC44A1 (solute carrier family 44 member 1)
- PTEN (phosphatase and tensin homolog)
- C2CD4B (C2 calcium dependent domain containing 4B)
- TESPA1 (thymocyte expressed, positive selection associated 1)
- WASF1 (WASP family member 1)
- CFAP73 (cilia and flagella associated protein 73)
- ANGPTL2 (angiopoietin like 2)
- NTPCR (nucleoside-triphosphatase, cancer-related)
- MT1G (metallothionein 1G)
- HRH2 (histamine receptor H2)
- LRRC59 (leucine rich repeat containing 59)
- ABI3 (ABI family member 3)
- PKP1 (plakophilin 1)
- REPS1 (RALBP1 associated Eps domain containing 1)
- ITGA4 (integrin subunit alpha 4)
- RUFY1 (RUN and FYVE domain containing 1)
- SIGLEC12 (sialic acid binding Ig like lectin 12)
- NDST3 (N-deacetylase and N-sulfotransferase 3)
- GUCY1A1 (guanylate cyclase 1 soluble subunit alpha 1)
- SCN2A (sodium voltage-gated channel alpha subunit 2)
- REC8 (REC8 meiotic cohesin complex component)
- E2F3 (E2F transcription factor 3)
- RANBP10 (RAN binding protein 10)
- CTSG (cathepsin G)
- SRBD1 (S1 RNA binding domain 1)
- ZNF395 (zinc finger protein 395)
- TMEM271 (transmembrane protein 271)
- HES6 (hes family bHLH transcription factor 6)
- DUSP6 (dual specificity phosphatase 6)
- HOXA5 (homeobox A5)
- WDR12 (WD repeat domain 12)
- C11orf21 (chromosome 11 open reading frame 21)
- SEPTIN11 (septin 11)
- VSIG10L2 (V-set and immunoglobulin domain containing 10 like 2)
- SELL (selectin L)
- GALNT12 (polypeptide N-acetylgalactosaminyltransferase 12)
- SPON1 (spondin 1)
- BCL11A (BCL11 transcription factor A)
- DENND10 (DENN domain containing 10)
- ONECUT2 (one cut homeobox 2)
- EPCAM (epithelial cell adhesion molecule)
- GNGT2 (G protein subunit gamma transducin 2)
- CACHD1 (cache domain containing 1)
- CNOT6 (CCR4-NOT transcription complex subunit 6)
- MFSD2A (MFSD2 lysolipid transporter A, lysophospholipid)
- ALAS2 (5'-aminolevulinate synthase 2)
- GPC4 (glypican 4)
- RAB38 (RAB38, member RAS oncogene family)
- IFI27L2 (interferon alpha inducible protein 27 like 2)
- NDN (necdin, MAGE family member)
- APOL6 (apolipoprotein L6)
- RUNX3 (RUNX family transcription factor 3)
- KCNK17 (potassium two pore domain channel subfamily K member 17)
- TRPC3 (transient receptor potential cation channel subfamily C member 3)
- NFATC2 (nuclear factor of activated T cells 2)
- GNB3 (G protein subunit beta 3)
- CDK6 (cyclin dependent kinase 6)
- ANKRD33B (ankyrin repeat domain 33B)
- C8orf82 (chromosome 8 open reading frame 82)
- BCHE (butyrylcholinesterase)
- POU4F1 (POU class 4 homeobox 1)
- PABPC4L (poly(A) binding protein cytoplasmic 4 like)
- BATF3 (basic leucine zipper ATF-like transcription factor 3)
- GGACT (gamma-glutamylamine cyclotransferase)
- SLC46A3 (solute carrier family 46 member 3)
- TFRC (transferrin receptor)
- CGREF1 (cell growth regulator with EF-hand domain 1)
- HLA-A (major histocompatibility complex, class I, A)
- DDX56 (DEAD-box helicase 56)
- HSPD1 (heat shock protein family D (Hsp60) member 1)
- PLAC8 (placenta associated 8)
- HOXC9 (homeobox C9)
- PSMB9 (proteasome 20S subunit beta 9)
- AKR1C1 (aldo-keto reductase family 1 member C1)
- KLHL4 (kelch like family member 4)
- SERPINB1 (serpin family B member 1)
- SMC1B (structural maintenance of chromosomes 1B)
- RRAS2 (RAS related 2)
- PREX1 (phosphatidylinositol-3,4,5-trisphosphate dependent Rac exchange factor 1)
- CMTM3 (CKLF like MARVEL transmembrane domain containing 3)
- AKR1C2 (aldo-keto reductase family 1 member C2)
- CALCOCO2 (calcium binding and coiled-coil domain 2)
- RNASE1 (ribonuclease A family member 1, pancreatic)
- KLRF1 (killer cell lectin like receptor F1)
- SLC4A4 (solute carrier family 4 member 4)
- CAPN2 (calpain 2)

Study: GSE218060
